Organism: Homo sapiens
Source: Harmonizome dataset CMAP Signatures of Differentially Expressed Genes for Small Molecules
Set type: small molecule perturbation
Association: gene-small molecule associations by differential expression of gene following small molecule perturbation
Measurement: gene expression by microarray

Increased expression (100):
PHLDA2, ZEB2, KIF18A, KIFC1, DUSP6, SPON2, ATG2A, SLC25A46, TSKU, PAQR3, MAGT1, SH3BP5, PTPRF, ACTC1, ITPR1, NUFIP1, ZKSCAN1, UBXN2B, LLPH, JRKL, WWC1, EPX, CLN8, IDS, STK17B,
PLCD1, PDE1C, PECAM1, PPP1R7, RGS1, RPL37A, PPP1R16B, GAP43, OPHN1, BANP, DTX4, TFIP11, HEXA, UBR2, PRIM2, SKAP2, RRBP1, RECQL4, SLC39A1, RBM25, KPNB1, RHOT2, KIAA0753, ADARB1, ACTN2,
RPS11, DIP2C, ATP8B1, CDS2, COA1, MACO1, KIF20B, HIRA, PCNX1, GK, LMNB1, KCNS1, HGF, RAB29, KPNA1, MRNIP, POGZ, BUB3, RPL14, GOSR1, RNF2, PRDM11, SLC8B1, CWF19L1, COPS2,
JAG1, MGAM, MAST2, WDR13, ZNF426, TFG, PSMD11, RANBP9, GRK5, WDR48, BLTP1, DHRS7B, CTNNBIP1, PARP16, CAV3, SLC25A44, FCHSD2, AKAP17A, ACP3, TFDP2, TNFRSF21, EEIG1, NCOA3, GCFC2, RAD1

Decreased expression (98):
FADS2, GIT1, CTDNEP1, TERT, KRI1, BCL7C, GOLPH3L, NABP2, TMED1, CHST5, ZMYM3, KIZ, SRPK3, ARCN1, ZBED1, RFNG, KIFBP, INO80D, MUC3A, CNP, GJD2, HMG20A, BRMS1, CLN6, ST3GAL5,
FAF1, CD38, C6orf47, PIM2, NR1H2, PADI1, TTC1, FAAP24, ECM1, EFL1, TRMT2A, NUDT3, WDR18, GMEB1, CHRNB2, VKORC1, GSTM5, C9orf40, H1-4, LRRK1, HDAC9, RHPN1-AS1, CST3, PTBP2, SP140L,
ITGA10, TRIM45, SPIN1, EMD, BOLA1, ECSIT, ABHD18, TM7SF2, IL2RG, C3, STAC, INTS11, GTF3C5, ZKSCAN3, PTGES2, SLC5A6, OR2C1, NEK11, PTPN9, ZGPAT, MTHFS, PAFAH1B3, CHMP1A, TMEM184B, GTF2IRD1,
IRF2BP1, ANXA6, LOC100127972, CENPM, KRT38, PPDPF, P2RX4, VPS4A, GPR27, SLC26A6, SLC4A2, PEX26, UNC13B, CEND1, CCNA1, CLPB, SIRT2, MUL1, DNAJC7, SLC27A3, ASB13, USB1, NUBP2

Set: minoxidil-1996
